Organism: Homo sapiens
Source: Enrichr library LINCS L1000 Chem Pert
Set type: genes differentially expressed after treatment with a drug or compound
Resource: https://clue.io/

Up-regulated or higher (15):
- APBA1 (amyloid beta precursor protein binding family A member 1)
- ARIH1 (ariadne RBR E3 ubiquitin protein ligase 1)
- ASAP3 (ArfGAP with SH3 domain, ankyrin repeat and PH domain 3)
- BMP10 (bone morphogenetic protein 10)
- C1orf35 (chromosome 1 open reading frame 35)
- CLDN15 (claudin 15)
- CLINT1 (clathrin interactor 1)
- CYP51A1 (cytochrome P450 family 51 subfamily A member 1)
- EPOR (erythropoietin receptor)
- ETS2 (ETS proto-oncogene 2, transcription factor)
- IFT81 (intraflagellar transport 81)
- MVB12B (multivesicular body subunit 12B)
- RADX (RPA1 related single stranded DNA binding protein, X-linked)
- SLC25A46 (solute carrier family 25 member 46)
- ZNHIT2 (zinc finger HIT-type containing 2)

Down-regulated or lower (12):
- GOLGA1 (golgin A1)
- GBE1 (1,4-alpha-glucan branching enzyme 1)
- RNF34 (ring finger protein 34)
- INVS (inversin)
- AOX1 (aldehyde oxidase 1)
- PTMA (prothymosin alpha)
- RELB (RELB proto-oncogene, NF-kB subunit)
- GTF2E2 (general transcription factor IIE subunit 2)
- SPDL1 (spindle apparatus coiled-coil protein 1)
- AURKA (aurora kinase A)
- ACTL6B (actin like 6B)
- CYP2A7P1 (cytochrome P450 family 2 subfamily A member 7 pseudogene 1)

Gene set: CPC011 VCAP 24H-BRD-K33211335-10.0
